# BRD-K18163752_-666_MCF7_6.0_h_10.0_um

Organism: Homo sapiens
Source: Harmonizome dataset LINCS L1000 CMAP Signatures of Differentially Expressed Genes for Small Molecules
Set type: small molecule perturbation
Association: gene-small molecule associations by differential expression of gene following small molecule perturbation
Measurement: gene expression by L1000 assay

Increased expression (40):
- 1060P11.3
- ABCB6 (ATP binding cassette subfamily B member 6 (LAN blood group))
- ADM (adrenomedullin)
- AKR1B10 (aldo-keto reductase family 1 member B10)
- ARHGEF2 (Rho/Rac guanine nucleotide exchange factor 2)
- ASNS (asparagine synthetase (glutamine-hydrolyzing))
- BTG1 (BTG anti-proliferation factor 1)
- CD163 (CD163 molecule)
- CHAC1 (ChaC glutathione specific gamma-glutamylcyclotransferase 1)
- DAPK1 (death associated protein kinase 1)
- DDIT3 (DNA damage inducible transcript 3)
- DDIT4 (DNA damage inducible transcript 4)
- GADD45B (growth arrest and DNA damage inducible beta)
- GARS1 (glycyl-tRNA synthetase 1)
- H2AC8 (H2A clustered histone 8)
- H2BC8 (H2B clustered histone 8)
- HMOX1 (heme oxygenase 1)
- KLF6 (KLF transcription factor 6)
- KLF9 (KLF transcription factor 9)
- MXI1 (MAX interactor 1, dimerization protein)
- MYC (MYC proto-oncogene, bHLH transcription factor)
- PCK2 (phosphoenolpyruvate carboxykinase 2, mitochondrial)
- PENK (proenkephalin)
- PHGDH (phosphoglycerate dehydrogenase)
- PSAT1 (phosphoserine aminotransferase 1)
- RAP1GAP (RAP1 GTPase activating protein)
- RGCC (regulator of cell cycle)
- RHOB (ras homolog family member B)
- SELL (selectin L)
- SERPINA3 (serpin family A member 3)
- SLC7A11 (solute carrier family 7 member 11)
- SQSTM1 (sequestosome 1)
- STC2 (stanniocalcin 2)
- TGFBI (transforming growth factor beta induced)
- TNFAIP6 (TNF alpha induced protein 6)
- TRIB3 (tribbles pseudokinase 3)
- TSC22D3 (TSC22 domain family member 3)
- TXNL4B (thioredoxin like 4B)
- UBR2 (ubiquitin protein ligase E3 component n-recognin 2)
- VEGFA (vascular endothelial growth factor A)

Decreased expression (46):
- ANKRD10 (ankyrin repeat domain 10)
- CXCL14 (C-X-C motif chemokine ligand 14)
- PLAT (plasminogen activator, tissue type)
- CCNE2 (cyclin E2)
- ARHGEF3 (Rho guanine nucleotide exchange factor 3)
- KRT14 (keratin 14)
- EFNB2 (ephrin B2)
- TFPI2 (tissue factor pathway inhibitor 2)
- CD81 (CD81 molecule)
- DEGS1 (delta 4-desaturase, sphingolipid 1)
- ZWINT (ZW10 interacting kinetochore protein)
- ARHGAP29 (Rho GTPase activating protein 29)
- PCLAF (PCNA clamp associated factor)
- CANT1 (calcium activated nucleotidase 1)
- CD9 (CD9 molecule)
- PCNA (proliferating cell nuclear antigen)
- SLBP (stem-loop histone mRNA binding protein)
- TYMS (thymidylate synthetase)
- TCF4 (transcription factor 4)
- TARP (TCR gamma alternate reading frame protein)
- SCNN1A (sodium channel epithelial 1 subunit alpha)
- NMU (neuromedin U)
- GPRC5B (G protein-coupled receptor class C group 5 member B)
- NUAK1 (NUAK family kinase 1)
- DUT (deoxyuridine triphosphatase)
- HOPX (HOP homeobox)
- RRM2 (ribonucleotide reductase regulatory subunit M2)
- SESN1 (sestrin 1)
- CHCHD7 (coiled-coil-helix-coiled-coil-helix domain containing 7)
- CRYBG1 (crystallin beta-gamma domain containing 1)
- NR2F1 (nuclear receptor subfamily 2 group F member 1)
- F2R (coagulation factor II thrombin receptor)
- TFRC (transferrin receptor)
- PTN (pleiotrophin)
- PLXNA1 (plexin A1)
- GJA1 (gap junction protein alpha 1)
- LRIG1 (leucine rich repeats and immunoglobulin like domains 1)
- MREG (melanoregulin)
- CDC25A (cell division cycle 25A)
- HPGD (15-hydroxyprostaglandin dehydrogenase)
- ATF5 (activating transcription factor 5)
- SMS (spermine synthase)
- MGAT2 (alpha-1,6-mannosyl-glycoprotein 2-beta-N-acetylglucosaminyltransferase)
- RBM3 (RNA binding motif protein 3)
- CXCL13 (C-X-C motif chemokine ligand 13)
- OSBPL10 (oxysterol binding protein like 10)
